BRD-K12539581_-666_MCF7_6.0_h_10.0_um
Homo sapiens, Harmonizome dataset LINCS L1000 CMAP Signatures of Differentially Expressed Genes for Small Molecules

Set type: small molecule perturbation
Association: gene-small molecule associations by differential expression of gene following small molecule perturbation
Measurement: gene expression by L1000 assay

Increased expression (22):
1060P11.3, DSP, EIF4A1, FGF13, FGL2, GEM, GREM1, MAN1A1, MSMB, PLPP3, PPOX, RCAN2, RFNG, RGS5, RND3, SAMSN1, SLC5A3, ST6GALNAC5, TMEM158, TMPRSS3, TRD, TRDV3

Decreased expression (8):
- CST3 (cystatin C)
- EIF4G1 (eukaryotic translation initiation factor 4 gamma 1)
- GADD45B (growth arrest and DNA damage inducible beta)
- HEY1 (hes related family bHLH transcription factor with YRPW motif 1)
- PLAC8 (placenta associated 8)
- PLEKHB1 (pleckstrin homology domain containing B1)
- SPP1 (secreted phosphoprotein 1)
- TSPAN13 (tetraspanin 13)
